# CRCGN016_MCF10A.WT.HP_24H:N18

Organism: Homo sapiens
Source: Harmonizome dataset Carcinogenome Chemical Perturbation Carcinogenicity Signatures
Set type: small molecule perturbation
Association: gene-small molecule perturbation associations by differential expression of gene following small molecule perturbation
Measurement: gene expression by L1000 assay

vinylidene chloride 11.7 um perturbation at 24 h in MCF10A.WT.HP (Carcinogenome)

Increased expression (8):
- PPP1R13B (protein phosphatase 1 regulatory subunit 13B)
- KDM5D (lysine demethylase 5D)
- SPAG4 (sperm associated antigen 4)
- BMP4 (bone morphogenetic protein 4)
- EIF1AY (eukaryotic translation initiation factor 1A Y-linked)
- IGFBP3 (insulin like growth factor binding protein 3)
- DDX3Y (DEAD-box helicase 3 Y-linked)
- USP9Y (ubiquitin specific peptidase 9 Y-linked)

Decreased expression (9):
- GDF15 (growth differentiation factor 15)
- SLC5A6 (solute carrier family 5 member 6)
- HMG20B (high mobility group 20B)
- TSPAN4 (tetraspanin 4)
- COG2 (component of oligomeric golgi complex 2)
- MSN (moesin)
- ARID4B (AT-rich interaction domain 4B)
- EXOSC4 (exosome component 4)
- RXYLT1 (ribitol xylosyltransferase 1)
